Gene set: acacetin-3942
Species: Homo sapiens
Database: Harmonizome dataset CMAP Signatures of Differentially Expressed Genes for Small Molecules
Set type: small molecule perturbation
Association: gene-small molecule associations by differential expression of gene following small molecule perturbation
Measurement: gene expression by microarray

Increased expression (97):
- ETV7 (ETS variant transcription factor 7)
- ATG10 (autophagy related 10)
- CTIF (cap binding complex dependent translation initiation factor)
- CDH10 (cadherin 10)
- TNS2 (tensin 2)
- UCN (urocortin)
- FLNC (filamin C)
- CCL13 (C-C motif chemokine ligand 13)
- ELP6 (elongator acetyltransferase complex subunit 6)
- IFI27 (interferon alpha inducible protein 27)
- TIGD6 (tigger transposable element derived 6)
- KSR1 (kinase suppressor of ras 1)
- JMJD6 (jumonji domain containing 6, arginine demethylase and lysine hydroxylase)
- IFIT1 (interferon induced protein with tetratricopeptide repeats 1)
- ADAMTS9 (ADAM metallopeptidase with thrombospondin type 1 motif 9)
- CCL27 (C-C motif chemokine ligand 27)
- TAAR2 (trace amine associated receptor 2)
- SLC17A6 (solute carrier family 17 member 6)
- RGS11 (regulator of G protein signaling 11)
- CSDC2 (cold shock domain containing C2)
- CYP2B7P (cytochrome P450 family 2 subfamily B member 7, pseudogene)
- TPSB2 (tryptase beta 2)
- IL36A (interleukin 36 alpha)
- KLK13 (kallikrein related peptidase 13)
- BBLN (bublin coiled coil protein)
- CSHL1 (chorionic somatomammotropin hormone like 1)
- ABCC9 (ATP binding cassette subfamily C member 9)
- LSP1 (lymphocyte specific protein 1)
- CCNP (cyclin P)
- P2RX2 (purinergic receptor P2X 2)
- IGLJ3 (immunoglobulin lambda joining 3)
- GRK5 (G protein-coupled receptor kinase 5)
- ICAM2 (intercellular adhesion molecule 2)
- CACNB1 (calcium voltage-gated channel auxiliary subunit beta 1)
- HTR6 (5-hydroxytryptamine receptor 6)
- CD209 (CD209 molecule)
- MOGAT2 (monoacylglycerol O-acyltransferase 2)
- ADAM29 (ADAM metallopeptidase domain 29)
- TRH (thyrotropin releasing hormone)
- OAS1 (2'-5'-oligoadenylate synthetase 1)
- ABCD2 (ATP binding cassette subfamily D member 2)
- USP29 (ubiquitin specific peptidase 29)
- COL7A1 (collagen type VII alpha 1 chain)
- GPR15 (G protein-coupled receptor 15)
- LRRC17 (leucine rich repeat containing 17)
- CLTA (clathrin light chain A)
- PRKACG (protein kinase cAMP-activated catalytic subunit gamma)
- TESMIN (testis expressed metallothionein like protein)
- EPM2A (EPM2A glucan phosphatase, laforin)
- BST1 (bone marrow stromal cell antigen 1)
- SPTLC3 (serine palmitoyltransferase long chain base subunit 3)
- CYP2D6 (cytochrome P450 family 2 subfamily D member 6 (gene/pseudogene))
- IFI6 (interferon alpha inducible protein 6)
- COL6A3 (collagen type VI alpha 3 chain)
- FRMPD1 (FERM and PDZ domain containing 1)
- CA9 (carbonic anhydrase 9)
- SPOCK3 (SPARC (osteonectin), cwcv and kazal like domains proteoglycan 3)
- TP63 (tumor protein p63)
- RAB33A (RAB33A, member RAS oncogene family)
- TGM2 (transglutaminase 2)
- TRAPPC9 (trafficking protein particle complex subunit 9)
- CFAP74 (cilia and flagella associated protein 74)
- PLK3 (polo like kinase 3)
- GUCY1B1 (guanylate cyclase 1 soluble subunit beta 1)
- SERPINA7 (serpin family A member 7)
- GIPR (gastric inhibitory polypeptide receptor)
- ANGPTL2 (angiopoietin like 2)
- CARD14 (caspase recruitment domain family member 14)
- HLA-DPA1 (major histocompatibility complex, class II, DP alpha 1)
- TMEM40 (transmembrane protein 40)
- BTN3A1 (butyrophilin subfamily 3 member A1)
- TSC2 (TSC complex subunit 2)
- ZNF76 (zinc finger protein 76)
- POLL (DNA polymerase lambda)
- MIER2 (MIER family member 2)
- AIM2 (absent in melanoma 2)
- MAFF (MAF bZIP transcription factor F)
- AP3B2 (adaptor related protein complex 3 subunit beta 2)
- MYBPC3 (myosin binding protein C3)
- DCAF1 (DDB1 and CUL4 associated factor 1)
- SPAG8 (sperm associated antigen 8)
- MT1F (metallothionein 1F)
- HR (HR lysine demethylase and nuclear receptor corepressor)
- NTRK2 (neurotrophic receptor tyrosine kinase 2)
- TNFRSF25 (TNF receptor superfamily member 25)
- UGT2B28 (UDP glucuronosyltransferase family 2 member B28)
- TCF3 (transcription factor 3)
- RBMS2 (RNA binding motif single stranded interacting protein 2)
- APOLD1 (apolipoprotein L domain containing 1)
- IL18 (interleukin 18)
- LOC440895 (two pore channel 3 pseudogene)
- PHOX2A (paired like homeobox 2A)
- COL4A1 (collagen type IV alpha 1 chain)
- ERCC2 (ERCC excision repair 2, TFIIH core complex helicase subunit)
- CCDC57 (coiled-coil domain containing 57)
- MUC6 (mucin 6, oligomeric mucus/gel-forming (gene/pseudogene))
- CEL (carboxyl ester lipase)

Decreased expression (96):
A2M, ABHD17B, ADAMTS13, ALS2CL, AP1S1, ARRB1, B9D2, BBS7, BCL2L2, BCO1, BEX4, C5AR2, CATSPERZ, CCDC68, CCNK, CCP110, CDK6, CLGN, CLSPN, CNTFR, CYP20A1, CYP26A1, DGKE, DLEU2, DNMT3A,
DUSP2, DUSP9, DYSF, EFNA3, FAM131A, FBXL7, FBXO22, FBXO31, FGD1, FOXN2, GK3, GLCE, GNG3, HCN2, HOXC13, HOXC8, HSPA1L, HSPA2, HTR1E, ID1, INPP1, IPO8, KCNN2, KLHL25, KMT5A,
LOC730101, LYRM9, LZTS3, MAST3, MFAP2, MMP2, NALF1, NECTIN3, NME5, OCA2, PADI1, PAQR3, PCDHA6, PDZRN3, PHC1, PLA2G10, PLAC4, PLEKHA6, PLEKHO2, PPP4R3B, PRPH, RAB3IL1, RAB40AL, RAB40C, RFXAP,
RGL1, RIBC2, RPL10L, SCN1B, SERPINE2, SIRT2, SYCP2, TBL1XR1, TENT5C, TGFBI, TMEM158, TMEM209, TNFSF9, TPST2, TRIM36, TWF2, WDR33, ZBTB39, ZCCHC24, ZNF16, ZNF37BP
